Organism: Homo sapiens
Source: Enrichr library MCF7 Perturbations from GEO
Set type: genes differentially expressed in MCF7 cells after a perturbation
Resource: http://www.ncbi.nlm.nih.gov/geo/

Up-regulated or higher (275):
PNPLA7, HNRNPA0, KRT81, BCAS1, CEACAM6, PEX11A, GLDN, SLC2A10, CLDN12, GALNT11, IQCN, TMPRSS2, HSPA1B, ACSL1, JUP, ELL3, BPIFB1, SPAG4, KCNQ1OT1, OXSR1, ACSS2, TIMP3, ZNF385A, LMO2, CMAHP,
CDC42EP4, DDAH2, IRF9, SPRR1A, SLC35D2, DUSP1, AAMDC, CAPN12, IDI1, NECTIN4, TUBB3, DOCK6, LRRC31, POLD4, MSMO1, ZNFX1, S1PR3, MEF2D, BTG2, IRS2, SYNGR3, TSPO, H3C11, CAMK2N1, TUBB2A,
H2BC21, ATXN1, CEACAM5, SAT1, PINK1, ATOSB, PTPRM, ABCC3, HMGCS2, RASAL1, AHNAK, GPR37L1, KHNYN, LDLR, MGST3, SLC22A5, MUC1, DOP1B, PTGES, DUSP16, MLPH, DNAJB2, RHOB, RFTN1, ITGA5,
TNNT1, ABCA3, TRAK2, GDF15, C9orf152, ARNT2, TP53INP1, PLP2, SLC9A2, KLF2, FAM107B, ZC3HAV1, LXN, FHDC1, RAB5B, YWHAH, HELZ2, TSPAN1, PLA2G10, GPX4, CRABP2, SLC9D1, TRIB1, EZR, OTULINL,
NAGK, BMERB1, CD24, SQLE, TNFAIP1, S100A14, FCHO1, TARP, PCP4, RTL8C, BDKRB2, BPIFA2, INSIG1, IFNGR2, LYPD3, PPP2R5B, MTURN, ALDH3A1, TMEM94, SPIRE2, MAPK6, SDCBP2, CYP1B1, MAP1LC3B, PLSCR3,
COL3A1, MTMR11, EPAS1, HLA-E, CALM1, CRAT, SERPINB5, LAMA3, GRN, FLJ42627, BAG1, CHMP5, MFSD6, NUPR1, AQP3, STRA6, TCN1, HSPA1A, NSDHL, TXNIP, CIB4, NDRG1, H2BC5, HSH2D, MVD,
WDR37, SOX9, CLIC5, VTCN1, MIR21, BSDC1, TP53INP2, RNF103, H2AC6, H4C8, LINC00930, DPM2, IFIT2, UCP2, TLE2, MXD1, RHOV, PLXNA3, CCL22, LPIN1, PRRG1, DHCR7, GDPD5, NCAM2, PDGFRL,
EFCAB14, ETS2, MALL, APOD, CROT, SLC43A2, CLIC1, CYP1A1, PRPH, KLHL24, RAB11FIP1, H2BC12, MVP, KLF13, DBN1, HMGCS1, VAMP8, TMEM219, TSPAN31, KDM5B, TACSTD2, DNAJC12, KRTAP5-AS1, TTC9, PPP1R2,
RRAS, DYNC1I2, RHOU, CAPN9, KCNK3, DAXX, S100P, RABAC1, MAOA, TMEM45B, PUDP, PTK6, SPATS2L, DUSP8, VPS28, PIM1, ANXA1, TMC4, VPS9D1, FA2H, ELOVL6, ABHD17C, LGALS1, SC5D, SHROOM3,
ARB2A, CAMTA1, DOCK8, THEM4, ACADVL, WIPI1, TSC22D3, S100A4, VAT1, MICA, PITPNM1, MARCKS, HMGCR, PLCD3, RAP1GAP, SCNN1A, ATP2B4, DNAJA4, CEMIP, RHOA, DNM2, SPRR3, PGD, ALCAM, S100A6,
SNORA77, SPRR1B, PPP2R5A, JUN, SOCS2, F2RL1, MICAL1, CSTA, PSCA, ELF3, CD68, GJA1, ABHD3, ISG20, SLC7A5, ABTB1, SPINK1, TCTA, KLF6, ST3GAL4, VPS37B, SHROOM1, ASAP3, FDFT1, CKMT1A

Down-regulated or lower (325):
INHBB PSMC3IP LHX2 HTRA1 EFEMP1 IL17RB BRIX1 INPP4B PIR ZWINT ABCC2 MMACHC FJX1 GPNMB TEX30 CCDC86 EDN2 B4GALNT1 L3HYPDH ORC1 SHPK HLA-DRB6 CDCA4 BLM FBXO5
SLC25A19 CHTF18 PCNA ESPL1 KNTC1 MT2A GALNT12 DNAAF2 STIL FANCB ACKR3 NUDT16L1 ATAD2 ANXA9 BARD1 CHAC2 ATP23 ADM NUP107 H4C3 MYB LOC101929633 RAD51AP1 HNRNPA3P1 IGFBP5
CT83 PAK1IP1 SPINK13 YEATS4 FEN1 MT1A LIG1 DNMT1 TIPIN AUNIP MAP2K6 POLA2 SPDL1 NASP ANLN LOC644936 EXOSC8 NR2F2 E2F7 BUB1 MSANTD3 SLC2A4RG EVL DYNC2I2 TYMS
CDC7 FGD3 CTSV PTMA CEP78 KIF20A ACTG2 TNS3 DUSP5 HLA-DRB1 AP1S2 MAK16 CDT1 VRK1 HROB ZBTB2 KIF2C CPAP SPC24 TMEM106C TNFRSF12A CFAP119 SUV39H1 ECT2 CENPA
CBX4 POLD1 RBPMS2 MAD2L1 TEDC2 RFC5 GINS2 CENPL LYAR CD320 HMMR TIMM8A BMP7 GFM1 HAT1 FOXRED2 RAMP1 NECAB1 TBC1D31 ZIC2 HEY2 ASB9 KIF14 SLBP LRRC26
WDCP RFC4 BRCA1 ABAT CENPW NUP62CL RPRM DSN1 SAP30 DSCC1 SACK1D CDCA7 TRIM45 SPC25 ELOVL2 SOX18 KIF11 GRPR PBK JDP2 FAM81A RMI2 DDIAS ASCL1 ERCC6L
FIRRM DEK CDK1 FZD4 NRGN E2F8 NUSAP1 TTC27 AFAP1L2 TTK R3HCC1 HCFC1 SNORD36A SALL4 CENPF RFC2 PLK4 LMNB1 EXOSC3 INTS8 NUP160 DTL KIF15 MCM3 SKA3
CDCA3 FOXC1 PDSS1 SDF2L1 RNY4 NDC80 PPP1R3C AURKB RRM2 TRIT1 MND1 OIP5 CENPM CHAF1A ORC3 MDC1 IQCC RAB13 H2AX PRIM1 NCAPG CCP110 ACTB CHAF1B PTGES3
TRIP13 SIVA1 TOMM40 SNF8 HLA-DRB5 CA2 TK1 HAUS8 RASGRP1 GGH PFAS MNS1 ASF1B KBTBD11 MCM6 MMP9 MCM4 CHEK1 RAB36 H1-0 SFPQ MELK XRCC3 SAAL1 GLA
RNASEH2A GADD45B TMED1 DDIT3 ITGB3BP ACOX2 SLITRK6 TOP2A HACD1 SGO1 HHEX E2F2 LTB ID2 MCM5 DDX39A UBE2T CADM1 CENPU ASPM MRPL19 NOP56 DKK1 PKMYT1 PLCXD1
MCM2 PPT1 CCDC34 CTNNAL1 EGR1 SERTAD4 CTPS1 CCNA2 GMNN PSRC1 CMBL HMGB2 POLE RUMY4 PRAG1 HIRIP3 FIGNL1 HELLS MTHFD1 CLTC COPRS RFC3 DUT DEPDC1B RET
CENPK PCDH19 CDCA5 TFDP1 ZFP36L1 LYPD1 UNC5A SMAD6 DNAJC9 TIMELESS TENT5B CDC20 IGFLR1 GPATCH4 NOC3L MMD DHFR TOPBP1 RPL39L PPRC1 SOX2 CCL2 EXO1 MTARC1 POC1A
MSH6 CDC45 NSMCE4A CCND1 PTGER2 RAD54L TSEN15 FZD9 MCM7 EFHD1 NDUFAF6 UHRF1 KIF20B POLE2 SDHD SEPHS2 NOP58 RANBP1 LMNB2 COL9A2 MCM10 PRRT3 FANCI HJURP SULF1

Gene list: fluvastatin GSE59008 mcf7:440
Study: GSE59008
